Organism: Homo sapiens
Source: Harmonizome dataset Tahoe Therapeutics Tahoe 100M Perturbation Atlas
Set type: drug perturbation
Association: gene-drug perturbation associations by differential expression of gene following drug perturbation
Measurement: gene expression by RNA-seq

Increased expression (100):
CDH13, TRIO, HSP90AB1, AHNAK, ASPH, ABL2, AKAP12, HNRNPA2B1, HSP90AA1, MACF1, PBX3, DST, HDAC9, PODXL, MAP1B, HSP90B1, PLOD2, FSTL1, PTPN14, IFIT2, CACNA2D3, KCNQ5, PALM2AKAP2, ANKRD11, EFNA5,
ABCA1, MAP4K4, EGFR, CANX, MBNL1, PLAT, CENPF, LAMC1, GBE1, SLC39A11, IGFN1, TPM3, HIVEP2, MSN, INTS6, CRIM1, ZC3HAV1, COL5A1, NUCKS1, DGKG, DCLK2, NAV2, MYH9, KCNMA1, SMAD3,
AGAP1, PRELID2, PLXNA2, DSPP, FNDC3B, MYOF, SPTAN1, POTEF, MPRIP, SPTBN1, ZSWIM6, DIAPH3, ERBIN, FLNA, RUNX1, RND3, CALM2, XKR6, IGF2BP2, ENO1, TPM4, LDHA, ALCAM, LHFPL2, PDIA3,
VCL, CD44, ADARB1, HNRNPU, ANXA1, PDLIM5, TEAD1, KIAA1549L, SMC4, CYTH3, PCDH7, ASAP2, ITGA6, SEPTIN9, LIMCH1, ADAM9, EXT1, SEPTIN7, KPNA4, CALR, ZFAND3, RRM2, SDCCAG8, DIP2C, FMN2

Decreased expression (100):
IGFBP3 FBN1 LOX DCBLD2 VIM COL1A2 HLA-B TMSB10 LOXL2 THBS2 COL3A1 ZBTB20 MEIS2 GAPDH UBC DLG1 SOD2 PSD3 MX2 COL8A1 COL5A2 FTH1 B2M DPYSL3 STC1
HLA-E GPC6 IFITM1 SLC5A3 HLA-C SERPINE2 LOC112694756 S100A6 ARL4C SUCNR1 FRMD5 NHS CD99 P4HA2 DIRAS3 TMOD1 SBF2 ANKRD10 WDFY1 NPR2 GULP1 IFITM3 KIFAP3 ARL15 SCD
MT1X MARCKS DKK3 AKT3 NFKBIZ PXDN COL6A1 PHLDA1 MTSS1 MAP3K2 SLC25A37 NDRG1 DKK1 POLR2A SPARC SH3BP5 PRRX1 EPAS1 MXRA5 P4HA1 LRRC49 CTSB SLC6A6 LMAN1 FBXL2
ZEB2 ABI3BP BSG NF1 TRIM56 NIPSNAP2 C1D IL1RAP ABCC1 SYT12 MYO9A TRPM7 EHBP1 PTMA OGA NDFIP1 WTAP AUTS2 ATP13A3 CLU VPS54 MT2A LINGO2 IGF2R SLC38A1

Gene list: Demeclocycline_A-172
Demeclocycline perturbation in A-172 cell line (Tahoe Therapeutics)
